# BRD-A19500257_geldanamycin_HCC515_24_h_0.12_um

Organism: Homo sapiens
Source: Harmonizome dataset LINCS L1000 CMAP Signatures of Differentially Expressed Genes for Small Molecules
Set type: small molecule perturbation
Association: gene-small molecule associations by differential expression of gene following small molecule perturbation
Measurement: gene expression by L1000 assay

Increased expression (50):
- 1060P11.3
- XIST (X inactive specific transcript)
- HSP90AA1 (heat shock protein 90 alpha family class A member 1)
- ADIPOR2 (adiponectin receptor 2)
- LTA4H (leukotriene A4 hydrolase)
- RGS2 (regulator of G protein signaling 2)
- ZNF91 (zinc finger protein 91)
- GATA3 (GATA binding protein 3)
- HSPA1A (heat shock protein family A (Hsp70) member 1A)
- GADD45B (growth arrest and DNA damage inducible beta)
- ST6GALNAC2 (ST6 N-acetylgalactosaminide alpha-2,6-sialyltransferase 2)
- AGR2 (anterior gradient 2, protein disulphide isomerase family member)
- HSPH1 (heat shock protein family H (Hsp110) member 1)
- HSPD1 (heat shock protein family D (Hsp60) member 1)
- CXCL13 (C-X-C motif chemokine ligand 13)
- SGK1 (serum/glucocorticoid regulated kinase 1)
- HSPA6 (heat shock protein family A (Hsp70) member 6)
- MSMB (microseminoprotein beta)
- EPCAM (epithelial cell adhesion molecule)
- EIF4B (eukaryotic translation initiation factor 4B)
- ZDHHC11 (zDHHC palmitoyltransferase 11)
- VCAN (versican)
- KRT5 (keratin 5)
- BAG3 (BAG cochaperone 3)
- PDCD4 (programmed cell death 4)
- GCLC (glutamate-cysteine ligase catalytic subunit)
- CILP (cartilage intermediate layer protein)
- DNAJB1 (DnaJ heat shock protein family (Hsp40) member B1)
- NXN (nucleoredoxin)
- MXI1 (MAX interactor 1, dimerization protein)
- CPVL (carboxypeptidase vitellogenic like)
- SCNN1A (sodium channel epithelial 1 subunit alpha)
- TACSTD2 (tumor associated calcium signal transducer 2)
- SLC2A3 (solute carrier family 2 member 3)
- GSTA1 (glutathione S-transferase alpha 1)
- ECHDC2 (enoyl-CoA hydratase domain containing 2)
- OSBPL9 (oxysterol binding protein like 9)
- CDH1 (cadherin 1)
- TOR1A (torsin family 1 member A)
- MXRA5 (matrix remodeling associated 5)
- TIMP3 (TIMP metallopeptidase inhibitor 3)
- HSPA8 (heat shock protein family A (Hsp70) member 8)
- PIK3R3 (phosphoinositide-3-kinase regulatory subunit 3)
- XBP1 (X-box binding protein 1)
- ZKSCAN1 (zinc finger with KRAB and SCAN domains 1)
- MFGE8 (milk fat globule EGF and factor V/VIII domain containing)
- FN1 (fibronectin 1)
- KRT13 (keratin 13)
- GPC3 (glypican 3)
- MYL9 (myosin light chain 9)

Decreased expression (33):
- ADI1 (acireductone dioxygenase 1)
- ADRB2 (adrenoceptor beta 2)
- CCL20 (C-C motif chemokine ligand 20)
- CD47 (CD47 molecule)
- CDKN1A (cyclin dependent kinase inhibitor 1A)
- CXCR4 (C-X-C motif chemokine receptor 4)
- DUSP4 (dual specificity phosphatase 4)
- EPHB2 (EPH receptor B2)
- ETS2 (ETS proto-oncogene 2, transcription factor)
- FOSL1 (FOS like 1, AP-1 transcription factor subunit)
- GATA2 (GATA binding protein 2)
- GGH (gamma-glutamyl hydrolase)
- GRIA2 (glutamate ionotropic receptor AMPA type subunit 2)
- IFRD2 (interferon related developmental regulator 2)
- IGFBP3 (insulin like growth factor binding protein 3)
- IL13RA2 (interleukin 13 receptor subunit alpha 2)
- JUN (Jun proto-oncogene, AP-1 transcription factor subunit)
- NPY (neuropeptide Y)
- NT5E (5'-nucleotidase ecto)
- PFKP (phosphofructokinase, platelet)
- PHLDA2 (pleckstrin homology like domain family A member 2)
- PXMP2 (peroxisomal membrane protein 2)
- RPS4Y1 (ribosomal protein S4 Y-linked 1)
- SAP30 (Sin3A associated protein 30)
- SOX9 (SRY-box transcription factor 9)
- SRD5A1 (steroid 5 alpha-reductase 1)
- STC1 (stanniocalcin 1)
- STX1A (syntaxin 1A)
- TMSB15A (thymosin beta 15A)
- TPSAB1 (tryptase alpha/beta 1)
- TPSB2 (tryptase beta 2)
- TUBA4A (tubulin alpha 4a)
- ZFP36L2 (ZFP36 like 2 zinc finger CCCH-type)
